Set: CPC006 HEPG2 6H-tpca-1-10.0
Species: Homo sapiens
Database: Enrichr library LINCS L1000 Chem Pert
Set type: genes differentially expressed after treatment with a drug or compound
Resource: https://clue.io/

Up-regulated or higher (42):
- TAPBPL (TAP binding protein like)
- CROCC (ciliary rootlet coiled-coil, rootletin)
- DEFB1 (defensin beta 1)
- ARHGAP32 (Rho GTPase activating protein 32)
- C5 (complement C5)
- DUSP7 (dual specificity phosphatase 7)
- KDM4B (lysine demethylase 4B)
- CYBB (cytochrome b-245 beta chain)
- MPP3 (MAGUK p55 scaffold protein 3)
- RBM15B (RNA binding motif protein 15B)
- PPP2R5B (protein phosphatase 2 regulatory subunit B'beta)
- EI24 (EI24 autophagy associated transmembrane protein)
- CDHR1 (cadherin related family member 1)
- KIF15 (kinesin family member 15)
- GRIK1 (glutamate ionotropic receptor kainate type subunit 1)
- ALDOC (aldolase, fructose-bisphosphate C)
- DECR2 (2,4-dienoyl-CoA reductase 2)
- DYNC2LI1 (dynein cytoplasmic 2 light intermediate chain 1)
- ADSL (adenylosuccinate lyase)
- NOP14-AS1 (NOP14 antisense RNA 1)
- STX1A (syntaxin 1A)
- HADH (hydroxyacyl-CoA dehydrogenase)
- APAF1 (apoptotic peptidase activating factor 1)
- IL6ST (interleukin 6 cytokine family signal transducer)
- CLEC7A (C-type lectin domain containing 7A)
- ADH5 (alcohol dehydrogenase 5 (class III), chi polypeptide)
- ASRGL1 (asparaginase and isoaspartyl peptidase 1)
- ERLIN1 (ER lipid raft associated 1)
- PDE4DIP (phosphodiesterase 4D interacting protein)
- ENTREP3 (endosomal transmembrane epsin interactor 3)
- KNG1 (kininogen 1)
- AP3D1 (adaptor related protein complex 3 subunit delta 1)
- EIF3M (eukaryotic translation initiation factor 3 subunit M)
- OAZ2 (ornithine decarboxylase antizyme 2)
- IKBKE (inhibitor of nuclear factor kappa B kinase subunit epsilon)
- ATP6V0E1 (ATPase H+ transporting V0 subunit e1)
- PPFIBP2 (PPFIB scaffold protein 2)
- CEP76 (centrosomal protein 76)
- KLK13 (kallikrein related peptidase 13)
- CDH3 (cadherin 3)
- WASHC3 (WASH complex subunit 3)
- EIF5A (eukaryotic translation initiation factor 5A)

Down-regulated or lower (36):
AAK1, ABHD2, ATG12, ATP2A3, ATP6V0E1, AURKA, BCAT2, BTD, C6orf62, CA12, CARTPT, CDK10, CEP57, CLCN7, COMMD8, CTNNA1, DDX19A, DNTTIP2, DSG2, DUSP4, DYRK1A, ECEL1, H2AC11, HADHA, HBS1L,
HSPH1, IFT74, IL1B, KRT31, MELK, NAXD, NR1H2, PLEKHH3, SGF29, TMEM267, VIPAS39
